Gene list: reserpine-4203
Species: Homo sapiens
Database: Harmonizome dataset CMAP Signatures of Differentially Expressed Genes for Small Molecules
Set type: small molecule perturbation
Association: gene-small molecule associations by differential expression of gene following small molecule perturbation
Measurement: gene expression by microarray

Increased expression (100):
ACAA2, ACVR1B, ADCY9, AKAP8L, ASPN, ATG10, ATG16L1, B9D1, BORCS6, BTNL3, BTRC, CD58, CDK10, CDKAL1, CHRNA10, CLCN7, CNOT4, DBNDD1, DDX51, DIAPH2-AS1, DMBT1, DNPH1, DTNA, ENPP2, ENTREP1,
EPHA1, FAAP100, FASTKD4, FLJ11292, FZD10, GATM, GK3, GLB1L, GLUL, GNG7, GP6, GPLD1, H4C8, HLA-DMA, HSD17B8, HTR3A, ICOSLG, IL22, INO80D, INPP4A, KCNJ5, KCNS1, KIF13A, L3MBTL1, LPL,
LRP1, LTB4R, LTBP4, LYPD3, MORN1, MST1, MYL4, N4BP2L2-IT2, NAAA, NFKBIL1, NOD1, NR1H3, NR4A2, PARP6, PATZ1, PDLIM3, PDPR, PLCD1, PTN, PTPRU, PVR, RAB36, RAB3D, RB1, REC8,
RFPL3S, RHPN1-AS1, RUNX1, SARM1, SBNO1, SCARB1, SERPINB3, SMAD4, SNX13, SOS2, STC1, STK17B, SWAP70, TAOK1, TENT5C, TFAP2C, TNFSF15, TNK2, TPP1, TRA2A, TSPAN8, TTLL4, WFDC2, ZMIZ2, ZNF639

Decreased expression (97):
- C8A (complement C8 alpha chain)
- STAG3 (STAG3 cohesin complex component)
- PCDH12 (protocadherin 12)
- CPA4 (carboxypeptidase A4)
- ITGB7 (integrin subunit beta 7)
- RAPGEFL1 (Rap guanine nucleotide exchange factor like 1)
- CNN1 (calponin 1)
- PITPNM1 (phosphatidylinositol transfer protein membrane associated 1)
- FAM86C1P (family with sequence similarity 86 member C1, pseudogene)
- DUSP8 (dual specificity phosphatase 8)
- MTCP1 (mature T cell proliferation 1)
- MGP (matrix Gla protein)
- NTSR1 (neurotensin receptor 1)
- IFT140 (intraflagellar transport 140)
- IRF2BP1 (interferon regulatory factor 2 binding protein 1)
- CENPT (centromere protein T)
- GSTA3 (glutathione S-transferase alpha 3)
- SPATA1 (spermatogenesis associated 1)
- RAPSN (receptor associated protein of the synapse)
- DSPP (dentin sialophosphoprotein)
- SCAMP5 (secretory carrier membrane protein 5)
- PPDPF (pancreatic progenitor cell differentiation and proliferation factor)
- TESPA1 (thymocyte expressed, positive selection associated 1)
- RNF39 (ring finger protein 39)
- CAPN15 (calpain 15)
- WNT1 (Wnt family member 1)
- PCDHGB5 (protocadherin gamma subfamily B, 5)
- NACA2 (nascent polypeptide associated complex subunit alpha 2)
- PROX1 (prospero homeobox 1)
- TMPRSS4 (transmembrane serine protease 4)
- NOTCH4 (notch receptor 4)
- ST6GALNAC5 (ST6 N-acetylgalactosaminide alpha-2,6-sialyltransferase 5)
- DNAH17 (dynein axonemal heavy chain 17)
- LOC202181
- ACSBG2 (acyl-CoA synthetase bubblegum family member 2)
- FBRS (fibrosin)
- MTSS2 (MTSS I-BAR domain containing 2)
- SLC2A8 (solute carrier family 2 member 8)
- ARPIN (actin related protein 2/3 complex inhibitor)
- ZNF391 (zinc finger protein 391)
- SLC9A2 (solute carrier family 9 member A2)
- CLTCL1 (clathrin heavy chain like 1)
- TRMT9B (tRNA methyltransferase 9B (putative))
- H1-3 (H1.3 linker histone, cluster member)
- DRC4 (dynein regulatory complex subunit 4)
- MFGE8 (milk fat globule EGF and factor V/VIII domain containing)
- PDK4 (pyruvate dehydrogenase kinase 4)
- PLEKHF1 (pleckstrin homology and FYVE domain containing 1)
- TMEM184C (transmembrane protein 184C)
- MAP6D1 (MAP6 domain containing 1)
- CASS4 (Cas scaffold protein family member 4)
- IFI44L (interferon induced protein 44 like)
- TSPAN2 (tetraspanin 2)
- RPP25 (ribonuclease P/MRP subunit p25)
- PLBD1 (phospholipase B domain containing 1)
- ZNF749 (zinc finger protein 749)
- KLF13 (KLF transcription factor 13)
- FRMPD1 (FERM and PDZ domain containing 1)
- HOOK1 (hook microtubule tethering protein 1)
- FAM53B (family with sequence similarity 53 member B)
- SCIN (scinderin)
- LRP3 (LDL receptor related protein 3)
- TCTN2 (tectonic family member 2)
- SCARA3 (scavenger receptor class A member 3)
- MXRA8 (matrix remodeling associated 8)
- GTF2A1 (general transcription factor IIA subunit 1)
- ACE (angiotensin I converting enzyme)
- OR2F1 (olfactory receptor family 2 subfamily F member 1)
- CXCL3 (C-X-C motif chemokine ligand 3)
- ZNF358 (zinc finger protein 358)
- CASP5 (caspase 5)
- IBA57 (iron-sulfur cluster assembly factor IBA57)
- ZNF747 (zinc finger protein 747)
- TUT1 (terminal uridylyl transferase 1, U6 snRNA-specific)
- PKD1L1-AS1 (PKD1L1 antisense RNA 1)
- CEMP1 (cementum protein 1)
- NSD1 (nuclear receptor binding SET domain protein 1)
- CLDN1 (claudin 1)
- CRYGC (crystallin gamma C)
- CMKLR2 (chemerin chemokine-like receptor 2)
- C22orf46P (chromosome 22 open reading frame 46, pseudogene)
- MRPL41 (mitochondrial ribosomal protein L41)
- PLAG1 (PLAG1 zinc finger)
- NUDT6 (nudix hydrolase 6)
- ANKRD2 (ankyrin repeat domain 2)
- AGMAT (agmatinase (putative))
- VGF (VGF nerve growth factor inducible)
- LY6D (lymphocyte antigen 6 family member D)
- GIT1 (GIT ArfGAP 1)
- S1PR1 (sphingosine-1-phosphate receptor 1)
- FLT4 (fms related receptor tyrosine kinase 4)
- ZNF428 (zinc finger protein 428)
- SOX21 (SRY-box transcription factor 21)
- TMEM212 (transmembrane protein 212)
- KANSL3 (KAT8 regulatory NSL complex subunit 3)
- TNFRSF14 (TNF receptor superfamily member 14)
- KRT20 (keratin 20)
